# LJP008 HA1E 24H-KU-55933-10

Organism: Homo sapiens
Source: Enrichr library LINCS L1000 Chem Pert
Set type: genes differentially expressed after treatment with a drug or compound
Resource: https://clue.io/

Up-regulated or higher (69):
ACKR3, ADH5, ALDH2, ATP2A3, BPHL, CALM3, CALR, CEACAM5, CEACAM6, CIT, CORO1A, CPE, DLK1, EXPH5, FBN2, FERMT1, FGFR3, FHL1, GFOD1, GNB5, GPNMB, H1-10, H2BC21, HOPX, HSPA2,
ID1, ID4, IFI27, IFI44L, IFI6, IFIH1, IFIT1, IGFBP2, IGFBP4, IGFBP5, IL1R1, IL1R2, INSM1, IRS1, ISG15, JAG1, KIT, KLF4, LAMP3, MAOA, MARCKS, MRPS2, MSMB, MX1, NT5E,
NYNRIN, OAS2, OXA1L, PAEP, PERP, PLA2G2A, PLSCR1, PSIP1, RGCC, S100P, SERPINA5, SFRP1, SLC2A10, SORL1, TIMP3, TM9SF3, TMEM97, TUBB2A, YWHAE

Down-regulated or lower (37):
- ALCAM (activated leukocyte cell adhesion molecule)
- TNC (tenascin C)
- PRPF4 (pre-mRNA splicing tri-snRNP complex factor PRPF4)
- TFAP2B (transcription factor AP-2 beta)
- GBP1 (guanylate binding protein 1)
- C6orf62 (chromosome 6 open reading frame 62)
- PRDX2 (peroxiredoxin 2)
- DCLK1 (doublecortin like kinase 1)
- SLC20A1 (solute carrier family 20 member 1)
- RASA1 (RAS p21 protein activator 1)
- RPS11 (ribosomal protein S11)
- RGS4 (regulator of G protein signaling 4)
- EIF5 (eukaryotic translation initiation factor 5)
- PON2 (paraoxonase 2)
- HBEGF (heparin binding EGF like growth factor)
- SACS (sacsin molecular chaperone)
- BHLHE41 (basic helix-loop-helix family member e41)
- STC2 (stanniocalcin 2)
- HLA-DQA1 (major histocompatibility complex, class II, DQ alpha 1)
- GALNT14 (polypeptide N-acetylgalactosaminyltransferase 14)
- PLAAT4 (phospholipase A and acyltransferase 4)
- PTP4A2 (protein tyrosine phosphatase 4A2)
- REEP5 (receptor accessory protein 5)
- MICAL2 (microtubule associated monooxygenase, calponin and LIM domain containing 2)
- EIF5A (eukaryotic translation initiation factor 5A)
- WDR7 (WD repeat domain 7)
- GBE1 (1,4-alpha-glucan branching enzyme 1)
- TRIB2 (tribbles pseudokinase 2)
- NNMT (nicotinamide N-methyltransferase)
- FOLR1 (folate receptor alpha)
- CX3CR1 (C-X3-C motif chemokine receptor 1)
- RRAS2 (RAS related 2)
- TMEM47 (transmembrane protein 47)
- YWHAE (tyrosine 3-monooxygenase/tryptophan 5-monooxygenase activation protein epsilon)
- ATG3 (autophagy related 3)
- CDKN1C (cyclin dependent kinase inhibitor 1C)
- CXCL9 (C-X-C motif chemokine ligand 9)
